Organism: Homo sapiens
Source: Harmonizome dataset LINCS L1000 CMAP Chemical Perturbation Consensus Signatures
Set type: small molecule perturbation
Association: gene-small molecule associations by differential expression of gene following small molecule perturbation
Measurement: gene expression by L1000 assay

Increased expression (2):
PSME1, H2AZ2

Decreased expression (3):
DPH2, CASK, ANKRD10

Set: saha
